Ibuprofen-54 mg/kg in Corn Oil-Rat-Liver-0.25d
Rattus norvegicus, Enrichr library DrugMatrix

Set type: genes differentially expressed in rat or human cells and tissues after a compound
Resource: https://ntp.niehs.nih.gov/drugmatrix/

Up-regulated or higher (298):
Baat, Tmed2, Cd14, Havcr1, Hacl1, R3hdm1, Tln1, A2m, Fth1, Rpl29, Olr59, Tmem205, Icam1, Tmub1, Stat3, C1s, Cxhxorf38, Fmo5, Ubxn6, Paxx, Pgam1, Nsdhl, Gsta3, Dazap1, Fads1,
Plau, Gabarap, Fads2, Clec4f, Akr1c14, Slc39a8, Raly, Insig2, HSD3B, Slc2a2, Myh9, C1qb, Slc6a13, Nedd4, Sqor, Atp5mc1, Carhsp1, Wbp1l, Ndufb10, Ncln, RGD1565889, Ninj1, Msmo1, Mgat2, Slc22a18,
Reln, Scarb1, Cox7b, Slco2b1, Fam111a, Ehhadh, Itih4, Bcap31, Vdac2, Bsg, Serping1, Atrn, Mrfap1, Gnmt, Reep6, Cyp1a2, Pabir1, Mst1, Ca3, Tmem150a, Katnbl1, Fam120a, Dio1, Enc1, Htra1,
Slc10a1, Rida, C4bpa, Acadm, Hspa8, Mpnd, Acadvl, Retsat, Rpsa, Esd, Hectd1, Atp1b1, Timm13, Fahd2a, Cyp3a23-3a1, Pnpla2, Ddx6, Stap2, Serpina3n, Eci3, Slc25a33, Rps10, Dmgdh, Atp8b2, Chd4,
Dyrk2, Akr1a1, Slc37a4, Lsr, Adtrp, Orm1, Akt2, Oxa1l, Fetub, Col4a1, Rad23b, Idi1, Nrep, Ikzf5, Hcfc1r1, Plekhb1, Ube2g2, Spop, Cops9, Pon2, Manf, Herpud1, Plg, Gamt, Rrbp1,
Tollip, Vkorc1, Rnd2, Tyrobp, Rpl18, Smpd1, Emc3, Nudt4, Hexa, Gne, Ang, Enpp3, Sparc, Itih3, Hmgcs1, Clk4, Kdelr1, Crot, Cdc42ep4, Pck1, Kdelr2, Apoa5, Psmb10, C4bpb, Tm4sf4,
Zfp469, Pip5k1c, Rrp7a, Klf15, Glul, Slc27a2, Hsd3b7, Srm, Acads, Hand1, Plbd2, Srd5a1, Nptxr, Fasn, Sc5d, Pdia5, Cyp8b1, Tmem14c, Avpr1a, Dynll1, Eef1b2, Sod1, LOC690257, Ftcd, Pts,
Lrp1, Cdk11bl1, Ncl-ps1, Slpi, Copa, Adh1c, Hnrnpm, Comt, Hal, Plekhf1, Hrg, Btf3, Lcn2, Sdf2l1, RGD1564906, Slc14a1, Il6r, Dus1l, Hmg20b, Fgb, Cebpa, Psmd4, Rps15, Tob2, Abcc6,
Mpp1, Rdh16, Acyp1, Tram1, Fabp1, Clu, Copz1, Tsc22d1, Dgat2, Mrps5, Pah, Trim28, RGD1565157, Lamp2, LOC120101643, Rpl23, Nr1h4, Psmb7, Egfr, Polg2, Cldn3, Cp, Serpina3m, Col18a1, Kynu,
Park7, Son, Anpep, Dcxr, Cyp17a1, Ahcy, C1qc, Gck, Mvk, Pigr, Depp1, Pex5, Rpl12, Myadm, Stmp1, Abcb11, Rcl1, Acta2, Furin, Os9, Aox1, Arap1, Aif1, Sephs2, Tsku,
Ibsp, Mrps24, Orai1, Fam237a, Abhd2, Bmp1, Cbs, Chtopl1, Hspa5, Dhtkd1, Ctdsp1, Pgrmc1, F5, C17h6orf62-ps1, Stard10, Plec, Sec22b, Prodh2, Cyb5a, Pkdcc, Atp5mc3, Notch2, Wfdc2, Pklr, Serpina11,
Mrps16, Stard7, Psmd2, C3, Ephx1, Clpx, Rpl10, Rbis, Pgrmc2, Nr0b2, Rnase4, Ppdpf, Fabp7, Gckr, Litaf, Cd63, Eef2, Pnp, Serpina3c, Gls2, Acox1, Rps6, Tmed9

Down-regulated or lower (302):
Apoa1, Tspan12, Aadac, Nqo1, Nupr1, Nlgn2, Cpt1a, Psme4, Lsm5, Tnf, Ccdc28a, Dapk1, Psmb4, Cpb2, Degs1, Ccl6, Lias, Emc10, Lrpap1, Acp2, Hsd17b2, Cyp2e1, Serpina10, Rheb, Larp4b,
Crem, Mmp2, Rarres2, Atp5po, Mtarc2, Prdx4, Naxe, Ndufb11, Rpl6, Msrb1, Bkgd, Cyp3a18, Sult1a1, Nt5e, Psma6, Slc22a1, Timm23, Gc, Acat1, Tmt1a, Nfe2l2, Abcb10, Adora3, Wdr12, Mrps33,
Slc25a30, Rps11, Decr1, C9, Apoc1, Lamp1, Vtn, Slc39a4, Rps20, Tardbp, Cox7a2l, Rack1, Etf1, Scoc, Ugp2, Gadd45a, Nedd8, Pon1, Hmga2, Pfkfb1, Pnrc1, Rps17, Rbks, Larp7, Slc40a1,
Gbe1, RGD1561181, Creg1, Cavin3, Pemt, Erlin1, Cyp2c6, Ppp4r3a, Ltap1, Exosc4, Eif5, Nit2, Cyp2c22, Sult1e1, Zfp36l1, Cyp51, Cstb, Gemin6, Cnppd1, Sdc2, Spp2, Mgst1, Ndel1, Uqcrc2, Azgp1,
Yipf5, Med1, Chst10, Gusb, Hadh, Atp5f1d, G0s2, Dpp7, Cbr4, Mpc1, Tns1, Mrpl17, Tmem256, Glod5, Pfdn5, Fbxo9, Gys2, Map2k5, Ttc13, Swi5, Sccpdh, Fkbp11, Nudt7, Banf1, Isca1,
Inhbe, Sar1b, Psmd12, RT1-Da, Rps3a, Mgat3, Steap3, Acsl4, Tmem50a, Pgap6, Popdc2, Cdc42, Adra2b, Nme2, Cfi, Nr1i2, Mrpl16, Mdh2, Ran, C2, Rpl39, Dusp2, Rbp1, Ces1c, Rps8,
Cycs, Calm3, Mcee, Sptbn1, Upb1, Ldhal1, Rtl8a, Otc, Mrpl18, Bri3, Adi1, Uqcrh, Rpl32, Mterf4, Maob, Txnip, Cideb, Shmt2, Atp6ap2, Ndufa5, Rnf139, Hao2, Prkd3, Dpyd, Ces1e,
Ccdc47, Pecr, Foxa2, Psmd11, Abcb6, Urod, Rnf19a, Psme1, Cib1, Alb, Akr1d1, Cars1, Tmem176a, Faap24, Atp5f1a, Cyp2c11, Qprt, Lhpp, Hprt1, Chmp5, Lamtor2, Rdh7, Skic8, Smap2, Dnaja2,
Adh4, Mrps23, Atp5pb, Hhex, Sub1, Gnpnat1, Acox2, Osgin1, Smad5, Haao, Mat1a, Ugdh, Pdia3, Npm1, C1h11orf58, Sert1, Mbtps1, Slc25a25, Mrps35, Grpel1, Sdf4, Serp1, Mrps7, Gucy1b2, Ppa1,
Txndc12, Enpep, Mrpl28, Cdc50a, Pld2, Atp6v1c1, Apoa2, Cdo1, Tmed7, Ndufa10l1, Net1, Cisd1, Nap1l4, Selenof, Ttc1, Capn15, Immt, Cox14, Stradb, Atp5f1c, Cd1d1, Gclm, Atp5mc2, Glyatl2, Akr7a3,
Prdx2, Tspan31, St3gal6, Vps29, Npc2, Acaa2, Ovca2, Cmbl, Psma1, Churc1, Cd302, Jkamp, Prpsap2, Usp18, Lmbrd1, Washc3, Dnpep, Aldh3a2, Pxmp2, Atp6v1h, Gstm1, Mtarc1, Ctsh, Fbxw5, Farsb,
Asgr1, Zfhx4, Ndufb8, Stac3, Gsta2, Isca2, Ugt2b15, Arg1, Apoe, Tbca, Cyp7a1, Hp, Lman2l, Mrpl32, Mgmt, UGT1A6, Acadl, Rps19, Use1, Dpys, Cisd3, Scn4a, Ddc, Ldha, Kat2b,
Snrnp27, Fcgrt
